Gene set: CPC019 HT29 6H-trichostatin a-10.0
Species: Homo sapiens
Database: Enrichr library LINCS L1000 Chem Pert
Set type: genes differentially expressed after treatment with a drug or compound
Resource: https://clue.io/

Up-regulated or higher (213):
ABCC3, ABR, ACADL, ACAT2, ACKR4, ACTN1, ACTN2, ADAM20, ADH5, AIRIM, AKAP1, AKAP10, AKR1C2, ALAD, ALAS1, ALCAM, ALDH1B1, ALDH7A1, ANGEL2, ANGPTL2, ANGPTL4, ANKMY1, ANKRA2, ANXA7, AOC3,
APAF1, APBA1, APBB2, APIP, APLP1, APOC4, APOE, AQP4, ARHGAP11A, ARHGAP28, ARID1A, ARIH1, ARL4C, ARPP19, ATAD2, ATF5, ATXN2L, AURKB, BABAM2, BAP1, BAX, BBX, BCL7C, BEST2, BMP10,
C10orf95, C11orf71, C1orf35, C9orf40, CA12, CA14, CA5BP1, CACNA1D, CACNA1F, CACYBP, CALCRL, CAPN9, CAPZB, CASQ2, CAT, CCDC144A, CCDC59, CCHCR1, CCNA1, CCNA2, CCND2, CD1B, CD3E, CDC16, CDC5L,
CDKN2A, CELSR3, CEP68, CEP72, CFH, CHRNA2, CHRNA3, CLASP2, CLDN15, CLEC16A, CLU, CMPK1, COL18A1, COL1A1, COL6A3, CPN2, CPNE3, CPNE6, CREBL2, CRH, CRISP1, CTBP1, CTNNA1, CUL4B, CXCL10,
CXCL11, CYP51A1, DAG1, DAPK1, DCLK1, DDX52, DECR2, DGCR8, DHRS12, DICER1, DMTN, DMWD, DNAH3, DNASE1L3, DNMT3L, DRD1, DST, DYNC1LI1, EDEM3, ELK1, ELP4, EMG1, ENSA, EPHA3, EPOR,
ETV2, EXOC7, FAH, FAM182B, FAS, FBXL14, FBXO24, FGF8, FLAD1, FLJ11292, FOXC2, FOXO4, FRS2, FUT1, FZD9, GAB2, GABBR1, GADD45A, GALC, GALR2, GHR, GNAI3, GNAQ, GOLGA1, GRK5,
GRK6, GTF2H3, H2AX, HERC6, HLA-E, HMOX2, HOMER3, HSPH1, HTR5A, IGFBP1, IGHM, IKBKB, IMP4, ISOC1, ITFG1, KCNQ1, KIR3DL1, KIT, LAMA3, MAP3K4, MCOLN1, MELK, MIA2, MLLT11, MPIG6B,
MTERF3, NOTCH1, NPTN, NRSN2, NSG2, P2RY2, PACSIN3, PAGR1, PLPBP, PLS1, POGLUT2, PRCP, PRDX6, PROS1, PTK2B, PTPRF, RELB, RETREG2, RIPOR1, SDHAF3, SLC14A2, SLC35F6, STK10, STX1A, TAF7L,
TAF9B, TCP10L3, TEDC2, TJP1, TRIM2, TSC22D3, VCAM1, VWA7, ZNF451, ZNF586, ZNF593, ZNF821, ZNF91

Down-regulated or lower (121):
- GAL (galanin and GMAP prepropeptide)
- HS6ST1 (heparan sulfate 6-O-sulfotransferase 1)
- ACTR2 (actin related protein 2)
- CEP57 (centrosomal protein 57)
- CYP2A7P1 (cytochrome P450 family 2 subfamily A member 7 pseudogene 1)
- UBE2L6 (ubiquitin conjugating enzyme E2 L6)
- DPH5 (diphthamide biosynthesis 5)
- CCNB2 (cyclin B2)
- ALX3 (ALX homeobox 3)
- AKR1C1 (aldo-keto reductase family 1 member C1)
- HILPDA (hypoxia inducible lipid droplet associated)
- IL16 (interleukin 16)
- FERMT2 (FERM domain containing kindlin 2)
- CLCNKB (chloride voltage-gated channel Kb)
- BBS4 (Bardet-Biedl syndrome 4)
- FAM149B1 (family with sequence similarity 149 member B1)
- FKBP1A (FKBP prolyl isomerase 1A)
- FGA (fibrinogen alpha chain)
- NUS1P3 (NUS1 pseudogene 3)
- CASP3 (caspase 3)
- COL4A6 (collagen type IV alpha 6 chain)
- CYLD (CYLD lysine 63 deubiquitinase)
- AQP9 (aquaporin 9)
- CD44 (CD44 molecule (IN blood group))
- TMCO1 (transmembrane and coiled-coil domains 1)
- FBN1 (fibrillin 1)
- PRR15L (proline rich 15 like)
- CBS (cystathionine beta-synthase)
- CYTH1 (cytohesin 1)
- USP7 (ubiquitin specific peptidase 7)
- METTL4 (methyltransferase 4, N6-adenosine)
- APC2 (APC regulator of Wnt signaling pathway 2)
- SH3BP5 (SH3 domain binding protein 5)
- KRT4 (keratin 4)
- LILRB3 (leukocyte immunoglobulin like receptor B3)
- NIPSNAP1 (nipsnap homolog 1)
- AK4 (adenylate kinase 4)
- FHL2 (four and a half LIM domains 2)
- DCLK2 (doublecortin like kinase 2)
- BBIP1 (BBSome interacting protein 1)
- FBXO42 (F-box protein 42)
- GYPA (glycophorin A (MNS blood group))
- XPNPEP1 (X-prolyl aminopeptidase 1)
- AKR7A3 (aldo-keto reductase family 7 member A3)
- HIF1AN (hypoxia inducible factor 1 subunit alpha inhibitor)
- CHD3 (chromodomain helicase DNA binding protein 3)
- CLIC3 (CLIC family member 3)
- DDR2 (discoidin domain receptor tyrosine kinase 2)
- CDK5RAP3 (CDK5 regulatory subunit associated protein 3)
- ATP5MG (ATP synthase membrane subunit g)
- EPHA4 (EPH receptor A4)
- MPP3 (MAGUK p55 scaffold protein 3)
- NOC2L (NOC2 like nucleolar associated transcriptional repressor)
- PPM1H (protein phosphatase, Mg2+/Mn2+ dependent 1H)
- KCND3 (potassium voltage-gated channel subfamily D member 3)
- BAHCC1 (BAH domain and coiled-coil containing 1)
- SHB (SH2 domain containing adaptor protein B)
- CDX1 (caudal type homeobox 1)
- DPF2 (double PHD fingers 2)
- MYO1F (myosin IF)
- HMG20B (high mobility group 20B)
- DKK3 (dickkopf Wnt signaling pathway inhibitor 3)
- ASMT (acetylserotonin O-methyltransferase)
- GPR50 (G protein-coupled receptor 50)
- DNAJC6 (DnaJ heat shock protein family (Hsp40) member C6)
- B3GALT1 (beta-1,3-galactosyltransferase 1)
- ACTR5 (actin related protein 5)
- CROCC (ciliary rootlet coiled-coil, rootletin)
- DAXX (death domain associated protein)
- CISD1 (CDGSH iron sulfur domain 1)
- SPTAN1 (spectrin alpha, non-erythrocytic 1)
- TUBB6 (tubulin beta 6 class V)
- HFE (homeostatic iron regulator)
- NUSAP1 (nucleolar and spindle associated protein 1)
- HR44
- ARHGAP25 (Rho GTPase activating protein 25)
- CAMK2G (calcium/calmodulin dependent protein kinase II gamma)
- BMP4 (bone morphogenetic protein 4)
- DDAH2 (DDAH family member 2, ADMA-independent)
- GPR137 (G protein-coupled receptor 137)
- METRN (meteorin, glial cell differentiation regulator)
- AASDHPPT (aminoadipate-semialdehyde dehydrogenase-phosphopantetheinyl transferase)
- PSMD10 (proteasome 26S subunit, non-ATPase 10)
- SMNDC1 (survival motor neuron domain containing 1)
- DSP (desmoplakin)
- FHL1 (four and a half LIM domains 1)
- HS3ST3A1 (heparan sulfate-glucosamine 3-sulfotransferase 3A1)
- GUF1 (GTP binding elongation factor GUF1)
- CHL1 (cell adhesion molecule L1 like)
- MTCL1 (microtubule crosslinking factor 1)
- JMJD6 (jumonji domain containing 6, arginine demethylase and lysine hydroxylase)
- FBXO28 (F-box protein 28)
- CSPG5 (chondroitin sulfate proteoglycan 5)
- CDV3 (CDV3 homolog)
- RPAP1 (RNA polymerase II associated protein 1)
- CALY (calcyon neuron specific vesicular protein)
- LPGAT1 (lysophosphatidylglycerol acyltransferase 1)
- BIN1 (bridging integrator 1)
- CADM4 (cell adhesion molecule 4)
- PCM1 (pericentriolar material 1)
- FTSJ1 (FtsJ RNA 2'-O-methyltransferase 1)
- ASGR1 (asialoglycoprotein receptor 1)
- DMAC2L (distal membrane arm assembly component 2 like)
- COX5B (cytochrome c oxidase subunit 5B)
- FAM153A (family with sequence similarity 153 member A)
- RECK (reversion inducing cysteine rich protein with kazal motifs)
- FXYD7 (FXYD domain containing ion transport regulator 7)
- DEGS1 (delta 4-desaturase, sphingolipid 1)
- RAC2 (Rac family small GTPase 2)
- EPO (erythropoietin)
- VPS72 (vacuolar protein sorting 72 homolog)
- LOC100170939
- STAT5B (signal transducer and activator of transcription 5B)
- COLQ (collagen like tail subunit of asymmetric acetylcholinesterase)
- ACKR1 (atypical chemokine receptor 1 (Duffy blood group))
- BMP7 (bone morphogenetic protein 7)
- HIP1R (huntingtin interacting protein 1 related)
- TRAPPC6A (trafficking protein particle complex subunit 6A)
- CD6 (CD6 molecule)
- ELK4 (ETS transcription factor ELK4)
- ARAP2 (ArfGAP with RhoGAP domain, ankyrin repeat and PH domain 2)
